Organism: Homo sapiens
Source: Harmonizome dataset CMAP Signatures of Differentially Expressed Genes for Small Molecules
Set type: small molecule perturbation
Association: gene-small molecule associations by differential expression of gene following small molecule perturbation
Measurement: gene expression by microarray

Increased expression (99):
- A4GALT (alpha 1,4-galactosyltransferase (P1PK blood group))
- ABCA2 (ATP binding cassette subfamily A member 2)
- ABCA3 (ATP binding cassette subfamily A member 3)
- ACSM1 (acyl-CoA synthetase medium chain family member 1)
- ACTN1 (actinin alpha 1)
- ADTRP (androgen dependent TFPI regulating protein)
- AKAP7 (A-kinase anchoring protein 7)
- AKR1C1 (aldo-keto reductase family 1 member C1)
- ALDH7A1 (aldehyde dehydrogenase 7 family member A1)
- AMBRA1 (autophagy and beclin 1 regulator 1)
- ANAPC5 (anaphase promoting complex subunit 5)
- ARHGAP33 (Rho GTPase activating protein 33)
- ARHGAP35 (Rho GTPase activating protein 35)
- ARHGDIA (Rho GDP dissociation inhibitor alpha)
- ATF5 (activating transcription factor 5)
- AXIN1 (axin 1)
- BAZ2A (bromodomain adjacent to zinc finger domain 2A)
- BEND5 (BEN domain containing 5)
- BMP2K (BMP2 inducible kinase)
- C2CD2L (C2CD2 like)
- CA5BP1 (carbonic anhydrase 5B pseudogene 1)
- CDC25A (cell division cycle 25A)
- CFAP410 (cilia and flagella associated protein 410)
- CHRNA10 (cholinergic receptor nicotinic alpha 10 subunit)
- CLCN7 (Cl-/H+ antiporter 7)
- CLEC10A (C-type lectin domain containing 10A)
- CNNM4 (cyclin and CBS domain divalent metal cation transport mediator 4)
- CNOT8 (CCR4-NOT transcription complex subunit 8)
- COL1A1 (collagen type I alpha 1 chain)
- CRYBB2P1 (crystallin beta B2 pseudogene 1)
- CSTF2T (cleavage stimulation factor subunit 2 tau variant)
- EFNA3 (ephrin A3)
- EGFL7 (EGF like domain multiple 7)
- EGFR (epidermal growth factor receptor)
- ELK4 (ETS transcription factor ELK4)
- EPYC (epiphycan)
- ESRRA (estrogen related receptor alpha)
- FRK (fyn related Src family tyrosine kinase)
- GIT2 (GIT ArfGAP 2)
- GNRHR (gonadotropin releasing hormone receptor)
- GRK6 (G protein-coupled receptor kinase 6)
- HOXA1 (homeobox A1)
- HOXA4 (homeobox A4)
- IDH3G (isocitrate dehydrogenase (NAD(+)) 3 non-catalytic subunit gamma)
- KCNAB3 (potassium voltage-gated channel subfamily A regulatory beta subunit 3)
- KRIT1 (KRIT1 ankyrin repeat containing)
- LIPG (lipase G, endothelial type)
- LOC81691
- LPL (lipoprotein lipase)
- LRRC61 (leucine rich repeat containing 61)
- LYPD3 (LY6/PLAUR domain containing 3)
- METAP2 (methionyl aminopeptidase 2)
- METTL25B (methyltransferase like 25B)
- MME (membrane metalloendopeptidase)
- MUC1 (mucin 1, cell surface associated)
- MYL6 (myosin light chain 6)
- NAA80 (N-alpha-acetyltransferase 80, NatH catalytic subunit)
- NCAPH2 (non-SMC condensin II complex subunit H2)
- NFATC4 (nuclear factor of activated T cells 4)
- NFKBIB (NFKB inhibitor beta)
- NID2 (nidogen 2)
- OGA (O-GlcNAcase)
- PAIP2B (poly(A) binding protein interacting protein 2B)
- PCDHB3 (protocadherin beta 3)
- PDE4DIP (phosphodiesterase 4D interacting protein)
- PDGFB (platelet derived growth factor subunit B)
- PEX26 (peroxisomal biogenesis factor 26)
- POU2F2 (POU class 2 homeobox 2)
- PPP4R4 (protein phosphatase 4 regulatory subunit 4)
- PPP5C (protein phosphatase 5 catalytic subunit)
- QPCTL (glutaminyl-peptide cyclotransferase like)
- RAB3B (RAB3B, member RAS oncogene family)
- RBM8A (RNA binding motif protein 8A)
- RUNX1 (RUNX family transcription factor 1)
- SCAND2P (SCAN domain containing 2 pseudogene)
- SERPINI1 (serpin family I member 1)
- SH2D3A (SH2 domain containing 3A)
- SLC17A5 (solute carrier family 17 member 5)
- SRD5A2 (steroid 5 alpha-reductase 2)
- SSBP2 (single stranded DNA binding protein 2)
- SSBP3 (single stranded DNA binding protein 3)
- STX3 (syntaxin 3)
- SYNGR1 (synaptogyrin 1)
- TAS2R10 (taste 2 receptor member 10)
- TBC1D9B (TBC1 domain family member 9B)
- TCTN1 (tectonic family member 1)
- THOP1 (thimet oligopeptidase 1)
- TMCC1 (transmembrane and coiled-coil domain family 1)
- TNFAIP1 (TNF alpha induced protein 1)
- TNFAIP3 (TNF alpha induced protein 3)
- TRD (T cell receptor delta locus)
- TRDMT1 (tRNA aspartic acid methyltransferase 1)
- TSKU (tsukushi, small leucine rich proteoglycan)
- WDR4 (WDR4 tRNA N7-guanosine methyltransferase non-catalytic subunit)
- XIAP (X-linked inhibitor of apoptosis)
- ZNF174 (zinc finger protein 174)
- ZNF442 (zinc finger protein 442)
- ZNF573 (zinc finger protein 573)
- ZNF821 (zinc finger protein 821)

Decreased expression (99):
ABTB2, ACAD8, ALDOC, ALPK1, BCL9, BMP15, BOLA1, BTF3P12, CCDC6, CCDC88C, CDADC1, CIAO3, CIRSR, COMMD10, CTSO, CUL1, CUL9, CXCL3, DAPP1, DDRGK1, DDX31, DIP2A, DNAJC7, DPY19L2P2, ECH1,
EGLN2, FAM131A, FBXW12, FHOD1, GINS4, GLDC, GRPR, GTF2H3, GUSBP3, H2AC13, HELZ, HIPK2, HIRA, HIVEP3, IL17RB, JHY, KCTD7, KIF3A, L2HGDH, LOC202181, MAP3K2, MED15, NCAPH, NCS1, NOL6,
NUDT2, NUP62CL, PACSIN3, PAFAH1B2, PDE6C, PDE8B, PGGT1B, PHACTR4, PLCD1, PRMT7, PRRG4, RAB23, RAD54L, RARS1, RPL23AP32, SCAI, SCEL, SCRN3, SEC61A2, SERPINB2, SERPIND1, SLC12A9, SLC25A22, SLC37A1, SNHG3,
SNTA1, SPATA2L, STEAP4, STX5, TAF13, TENM4, TIPRL, TMEM242, TNRC6B, TOP6BL, TPCN1, TPM4, TRABD, TRMT2B, TSSC4, UBQLN4, VPS37A, WDR46, WDR47, XRCC2, ZNF426, ZNF652, ZNF669, ZNF813

Gene list: benzydamine-5811
